Organism: Homo sapiens
Source: CM4AI KOLF21J CRISPRi Gene Perturbation Atlas, Harmonizome

Up-regulated genes (224):
ABCA10, ABHD16B, AHR, AIG1, AKR1C1, ALDH3A1, ANKS3, ANXA13, AOC3, AQP9, ATP1A2, AVEN, B4GALNT2, BANF2, BDKRB1, BHLHA15, BSND, C17orf78, C1QTNF9, CACNA1A, CALHM5, CAMK2B, CAPS, CCDC190, CCL27,
CD6, CDCA5, CELA3A, CHMP2A, CHMP2B, CHRM4, CHRNA6, CHRNB3, CHTF18, CLCF1, CLDN34, CLRN2, CMTM5, CNTN6, COX7B2, CPHXL2, CSGALNACT1, CT55, CXCL13, CXCR4, CXorf58, CYP26B1, CYP4F12, DAO, DCAF4,
DISC1, DNAAF1, DNAH17, DOCK10, DPEP2, DRC7, ECM1, EDN2, EGR2, ELAPOR2, ELAVL4, ENTREP3, ERVV-1, ESRP1, F5, FAM167A, FAM81B, FAM90A1, FHL1, FOXP3, FSTL1, GALR2, GATA2, GJB5, GLUD2,
GOLGA5, GOLGA8H, GPAT2, GPR61, GRXCR2, GSDMA, GTF2B, GUCD1, H2AC1, H2BC3, H3-7, H4C14, HDGFL3, HES3, HLA-DPA1, HNF1A, HNRNPC, HOXA10, HOXA4, IER5L, IRAK3, ITGBL1, ITIH6, KCNV2, KLHL1,
KRT15, LAMA3, LOC107986837, LPAR5, LRRC71, LRSAM1, LST1, LY6S, MACROH2A1, MAP3K19, MAPK8IP2, MCTP1, MEIOSIN, MISO1, MNX1, MOGAT3, MOSMO, MPIG6B, NAB1, NBPF8, NCKAP1L, NCR3, NDE1, NECTIN4, NEUROG3,
NHS, NKAPL, NPIPB9, NR2F2, NRSN1, NSD1, NUTM1, OLIG1, OR14J1, OR2A25, OR2C1, OR5A1, OR5H2, P2RY6, PBX1, PCDHA3, PCDHB9, PCP4, PDIA2, PITPNB, PLCH2, PODNL1, POU3F2, PRG2, PRRT1B,
PRSS50, PRSS55, RASD1, RETSAT, RFPL3, RNF113B, RNPEP, ROPN1L, RORB, RTL6, SAA1, SAG, SBSN, SERPINB2, SERPINB3, SFRP5, SHCBP1L, SINHCAF, SKOR1, SKOR2, SLC19A3, SLC22A7, SLC5A1, SLC5A8, SLC6A20,
SLFN11, SLITRK6, SLN, SMIM17, SNAI2, SNX9, SP8, SPAG6, STAP1, SYTL4, TAC3, TAS1R1, TCAF1, TCF23, TEKT5, TEX13D, TEX55, TGM6, TIAL1, TLN1, TMC2, TMED6, TMEM132C, TMEM156, TMEM191B,
TMEM245, TMEM275, TMIGD3, TMPRSS3, TPPP3, TRAT1, TRIM66, TRIM74, TTC19, UBA7, USH1G, USP19, UTRN, VCX, WDFY4, XPO1, ZBED8L, ZFP30, ZG16B, ZMYND10, ZNF526, ZNF556, ZNF71, ZSCAN1

Silenced gene: ZNF564
